# MCF7_Valproic acid sodium salt_10nM_24h

Organism: Homo sapiens
Source: Harmonizome dataset Sci-Plex Drug Perturbation Signatures
Set type: drug perturbation
Association: gene-drug perturbation associations by differential expression of gene following drug perturbation
Measurement: gene expression by RNA-seq

Valproic acid sodium salt 10nM perturbation in MCF7 cell line at 24h timepoint (Sci-Plex)

Increased expression (500):
BCAS3, KRT18, THSD4, ESR1, EMP2, LARGE1, NRCAM, SLC39A6, MALRD1, GREB1, LMBR1, TMEM64, IGFBP5, EIF4G3, RHOBTB3, NRG3, SPTSSB, SEMA3C, LRP1B, GRHL2, TBC1D9, CNKSR3, EVL, DCDC2, SRGAP1,
GOLGB1, RMND1, MSI2, TBC1D5, SYTL2, ELOF1, PARD6B, ERBB4, MACROD2, IGFBP4, MYO9A, CYB561, CDK19, BCL2L1, CPA6, INVS, TPD52L1, RBM47, ABTB2, PARD3, PIK3C2A, SLC24A3, KTN1, STARD13, FRYL,
PTPRG, AGPAT3, DNMBP, SFXN2, ALCAM, PBX1, NT5C2, GAN, MLPH, TUBD1, SPIDR, TMEM164, DCPH1, SEZ6L2, CLASP2, MED13, CTSD, FDPS, ATRX, AMZ1, GREB1L, SLC38A1, NECAB1, IGF1R, KANSL1,
DST, SCUBE2, C14orf132, PSEN1, ZNF804B, GATAD2B, CLDN3, CELSR2, TMCC1, NTN1, HIP1, PLXDC2, ITSN2, ZNF609, CCDC170, PTTG1IP, VIRMA, TEX14, SOS2, MDGA2, GNAS, GLCCI1, STK24, ROCK1, SLC39A11,
MAP4K3, FUT8, RNF169, LAMP2, DENND4A, ABHD2, ADAMTS9, HS6ST3, RERE, CELSR1, CST3, C6orf141, ANK3, KIAA0319L, CHD4, ZHX3, FAM193A, TM9SF3, MRTFB, MECOM, CUEDC1, MAP2K5, ARID2, LLGL2, KDM5B,
C21orf58, PHACTR2, UBE2R2, PDE8A, MTREX, PRKCA, SHISA9, RPL3, OXR1, MBTPS1, NBEAL1, RET, PTGES2, TMEM178B, PPM1G, TMEM131, LARP1, APOD, CDC42BPA, SLC38A2, PAPOLA, HNRNPL, NCOR1, HSCB, MYCBP2,
TCF25, TMED8, MLEC, CRYBG1, GPC6, CSAD, ARSG, CXXC5, ITSN1, SRSF4, GFRA1, SESTD1, ZCCHC7, NXNL2, LMAN2, PGPEP1, PRKCH, SF3B2, PXDN, RBM26, REST, STRBP, SS18, TRERF1, FIGN,
EPN2, PARVA, FTH1, PCNX1, CSDE1, NELFCD, ABL2, YARS1, BCAS1, SETD2, SAFB2, XBP1, DNASE1, OSBPL9, RPL34, MUC16, EEIG1, SIPA1L2, CLEC16A, DHCR7, GSR, ST8SIA6, ANKRD50, INO80D, PRKG1,
BAZ2B, EP400, FHIP1A, SUGP2, AFDN, CLDN7, ZNF43, TBCA, VPS26C, PHTF2, RNASE12, PLEKHA6, SGMS1, FAF1, MBD5, SAPCD2, GTF2IRD2B, KBTBD2, PRELID2, GNA14, BCKDHB, ROCK2, PGR, LATS1, TBX2,
PRRC2C, LPCAT1, TTLL10, PPP6R3, GARNL3, PRPF3, USP34, PTPN12, ABCA5, ARHGAP12, BACE1, SCARB2, PRKCE, CHD1L, KLHL36, SEC63, SPATS2, COL12A1, RPL11, SLC16A6, SH3D19, PCDH7, PKP4, BRWD1, BSPRY,
ARFGEF1, LTAP1, ASXL2, CD164, SDC4, RAPH1, GALNT6, KDM5A, CDC27, KATNIP, FHIT, TPST1, PCDHB16, TRIM33, CYB5D2, EIF4B, STT3B, PLCB4, CNNM2, EXT1, BIRC6, DLGAP3, AURKA, ACAP3, CDKAL1,
SYNGAP1, CROT, PPP1R13B, ESD, PIK3R1, TRIP12, KIDINS220, CTNND1, PPM1H, GOLGA4, BABAM2, SARS2, TMED3, ELF2, TJP1, PCM1, HMBOX1, MLLT10, STARD10, FBXO11, PHKB, LDLRAD4, INTS6, PTPN1, UBR3,
BPTF, PTPN2, HERC1, SIDT1, ULK1, HOOK2, TUFM, RBM33, GPATCH2, CNTROB, ZNF516, SUMF2, ODF2, CAMK2G, ARSD, THRAP3, DTNBP1, SLC12A2, TNRC6C, LGALS12, SCAPER, DENND5A, GCH1, P4HB, GLB1,
TNPO3, ADGRA3, CHEK2, PCSK2, TENT2, PPP2R5E, MIB1, FDFT1, SERINC3, CDH18, SLC7A2, SCAF11, TRAFD1, SLC25A24, UBE3C, ARMC9, KDM5C, RAD9A, FUBP3, PCSK1N, OLA1, DGKE, BRD3, MXD4, MIDN,
ELP2, EIF3A, CEP350, ERMP1, ANKRD28, RAD17, ERLEC1, PLEKHA5, ZZEF1, SSH1, KIF13A, STIM1, H2BC5, OTUD7B, CCAR1, TPX2, NOD1, GDF15, TRPC4AP, STX5, RUFY1, IPMK, TMX4, ANKIB1, AP2S1,
CTNNB1, ITGA3, TRAPPC10, ARID5B, PGCKA1, LGALS3, ABHD17B, HNRNPA2B1, CDK12, CDK8, TASOR, SCD, RNF13, SPG7, SPOP, GALNT18, SQLE, NCOA2, PLEKHA7, MREG, EXOC4, PTPRN2, NUCB2, PRCC, D2HGDH,
CPEB3, VAV3, ASXL1, PEX11A, SPTSSA, NR2F2, WDR45B, BCLAF3, VPS13D, LMNB2, ZNF100, TM9SF2, ARID4B, ILRUN, SNX29, TBC1D1, RDX, ZFP14, IRX2, CWC27, SNF8, CDC5L, DCUN1D1, POLR2D, ACBD3,
SEC13, MAGI3, LRCH1, EAPP, ZNF91, DPH6, COX6C, H3C4, ZFHX3, EXOC5, MAPK10, TRPM7, ATXN3, DENND4C, YME1L1, FBP1, SAMD12, NAV1, MSL1, SLC38A9, PLEKHB2, IRF2BPL, SIVA1, WIPI1, SLU7,
ALDH16A1, STAU2, RABEP1, ACOX1, NOXRED1, TAC4, ERCC6L2, ZNF148, SLC7A6OS, COL21A1, SFXN4, ITPRID2, S100A14, NUBPL, VPS13B, MRPS18B, CFAP44, EPHA6, GLYR1, C1orf21, GIGYF2, TADA3, SORT1, ATXN7L1, CABIN1,
OXCT1, ATP6AP2, RPL36, PPM1A, MYL12A, ACSS2, ZFP91, IPPK, NOVA1, HIBADH, CCDC148, BCAS4, ATP11B, UBE3A, LUC7L3, UPF1, RPL18A, RBMS1, DCAF6, KIAA1217, P3H1, TRAPPC9, DAND5, ANXA9, OTUD6B

Decreased expression (500):
GAPDH, IFI6, TPM4, TFF1, RPLP1, MED13L, AGR2, BMP7, PKM, ACTG1, MRPL13, PRR11, ENO1, PPM1D, FLNA, TUBA1B, RPLP0, BRIP1, YWHAZ, DSCAM, RPL8, VPS72, LOC112694756, CLTC, RPS29,
NRIP1, GSE1, ATAD2, CAPZB, RPL30, KRT19, IFI27, SYNE2, H3-3B, TOP1, JUP, PLCB1, RPS3, EPHA4, HSP90AA1, POTEF, APPBP2, SULF2, MACF1, RPS18, GRB2, RPL10A, RPL12, RPS6, FAU,
MKI67, HNRNPC, RPL28, LRIF1, MAP3K20, PABPC1, PLEC, LGALS3BP, RPS5, UBR5, LYPD6B, GNPDA1, PTPRF, HSPB1, ADNP, TET2, DSTN, NHERF1, PTK2, RPS9, GNB1, MRTFA, CASK, SMURF1, PTGES3,
SMYD3, NFAT5, VAV2, SPAG9, VMP1, SEC11A, DLG5, FOXP1, PTEN, PBX3, SETD5, RPS14, SERINC5, SMC4, TGFB2, RAB31, SDK1, UBB, TMEM150C, MAPK1IP1L, PTPRE, INPP4B, LDLR, MYH9, TNPO1,
KDM2A, TPI1, ATP5F1E, RPL13A, ATP9A, RANBP17, UTRN, TPM3, MYO16, DYNC1H1, CSE1L, ANXA2, LPP, GLG1, SNX6, LMNA, ARL15, ZNF292, REPS1, DNAJC5, IVD, COX8A, TANC2, PACS1, RAB10,
HERC4, BMPR2, COPE, PPP1R12A, PMEPA1, RPRD2, CYRIB, CLSTN1, CACNG4, EXOC6B, RPL39, HSP90AB1, RNF168, SON, ATP5F1B, ASPM, RPL29, CAMSAP2, CALR, TIAM1, POLR2A, SH3RF1, YWHAE, EPCAM, RPS25,
ITGB1, XIAP, PAN3, TCF7L2, ESRP1, DLG1, TPM1, MYO1B, HIPK2, GNB2, PPP4R3B, THBS1, PDS5A, ADCY9, COPB1, RPL38, GLO1, CLASP1, BST2, PPIB, UBE2D2, HM13, RPL7A, FGF12, RPL15,
UBE4A, EIF1, DAAM1, CANX, UBA1, AGAP1, EML4, UBTF, RPS2, EIF3B, CTNNA1, APRT, RPS19, SIPA1L1, ATG7, HIF1A, PTPRK, MTSS1, SKA2, ARID1A, UBE2D3, MCM4, SINHCAF, TFRC, UBC,
PDCD4, CMC2, AGO2, RPS16, TMEM120B, RHEB, SVIL, RALY, PFN1, BAZ1A, TUBB, AP1G1, RAB21, KPNA6, B4GALT1, EXOC2, PITPNC1, SELENOI, GCC2, LRPPRC, TAPBP, RPL19, RPL37A, DLC1, PSMD6,
GGA2, ZNF124, RPL35A, PALLD, H1-10, RPL7L1, AKAP9, MAP4K5, CLIC4, ADAT1, HNRNPF, PICALM, PHB2, TRIM44, RTF1, EIF2AK1, NHP2, TLE1, ANP32B, SLC20A2, SLC1A5, CCT3, DHX15, FANCI, RALGAPA1,
RAP1B, LRRFIP1, MPDU1, KIF14, RHOC, GPATCH2L, SAP30BP, MYADM, CHLSN, CALU, AK7, EEF2, TTC19, SMAD3, RBFOX2, PDSS2, RPS8, NFX1, PDLIM5, TUG1, TRIM27, ARID1B, TMED10, CTNND2, STAT1,
HEATR6, PRKDC, ANKRD13C, YY1, L2HGDH, PER2, FOXO1, CHD9, VDAC2, TM7SF3, CENPP, WEE1, KIF3B, RPS12, HLTF, THOC7, GDI2, RMDN1, CDK13, MDM4, GON4L, CYP20A1, HNRNPA1, SYNGR2, HEATR5B,
IPO7, ARIH1, NFKB1, PRPF8, ITPKC, SEPTIN7, CAMKMT, SETX, SDCCAG8, HSPA9, CMSS1, HIBCH, ADAM15, RAD21, SENP6, ABCC3, TAOK3, RDH11, KMT2E, RPLP2, CCT5, FANCC, KRT80, NECTIN2, RAB3GAP2,
NCAPD2, ATE1, ADD1, HLCS, SLC25A5, SMARCA4, DTNB, PPP1R7, AREG, DPP8, CDC37, ANXA4, FOXK1, ANO10, STK10, FAM177A1, HELZ, SREBF2, RAPGEF2, FTO, DNASE2, ARL8B, MAU2, UBA2, SLC9A7,
EXOC6, ACTN1, DSG2, EZR, BRCA1, GMCL1, FNDC3B, ALKBH5, FAM174B, RORA, DDX6, MGRN1, SYNJ2BP, ERC2, RBPMS, NCKAP1, PSMC3, SPPL2A, XPO1, CD9, KIF23, RBM6, PPP4R3A, GPBP1, MYO5A,
HDGFL3, CAPZA1, YBX1, NF1, PSD3, SLC25A2, LRIG1, AMMECR1, PPP2R1A, LNPEP, GALNT10, MPHOSPH8, ZKSCAN1, ARHGAP10, SLC25A25, SF3B3, FAM168B, CCND1, GTF3C2, IFITM3, CPT1A, MYO1D, ZNF217, ZSWIM5, NUDC,
MAP3K7, RPS11, PCGF6, NDUFS4, ESCO1, SNRPB, CSNK1G1, RNF216, HELZ2, DPP9, MPP2, ZC3H8, FBXO28, AK1, KCMF1, EIF3J, CARMIL1, RNASE3, ASH1L, SH3BP5, DCAF7, DENR, UTP4, RPRD1B, COA1,
CDK17, CNOT9, CERT1, MKLN1, PSMD2, ITGAV, ILF3, KNTC1, CACUL1, CTSA, ZNF251, IWS1, EIF3H, WDPCP, PSMB5, HSPA8, RRM1, RPTOR, SACK1H, DNAJC7, HAUS6, ADI1, STK38L, WDR47, SPTLC2,
ZC3H7A, CD81, MACC1, IQCN, ISG15, MIDEAS, PRKAR2A, UBAP2L, RNF130, ARHGAP5, RPL17-C18orf32, WARS1, IMMP2L, TUBB4B, WNK1, MCM7, BTBD1, CXorf38, MYH14, HNRNPD, TRMT112, COQ10B, RNF149, ZER1, METTL2A,
TTF1, PFKL, CHD6, CDC42, STIP1, EEF2K, NEBL, RBM3, NBPF11, MECP2, CAMK1D, RPS7, TBCD, SLC6A14, HAT1, MDM2, RPS24, LDHA, CSNK1A1, ATP2C2, NEO1, EPHB4, RBM4, SPG21, SLC35E1
